Gene list: BRD-K41895714_AS-605240_MCF10A_3_h_3.33_um
Species: Homo sapiens
Database: Harmonizome dataset LINCS L1000 CMAP Signatures of Differentially Expressed Genes for Small Molecules
Set type: small molecule perturbation
Association: gene-small molecule associations by differential expression of gene following small molecule perturbation
Measurement: gene expression by L1000 assay

Increased expression (42):
1060P11.3, ABAT, ABHD4, ACTC1, AGT, AKR1C1, AKR1C2, AKR1C3, BASP1, CFB, CXCL12, DAPK1, DMD, DNAJB2, DNAJC12, GLUL, GPM6A, HSPB8, ID2, IFIT1, IGF1, IGFBP7, ITM2A, KRT7, LRRN3,
MAP7, MFAP5, MTSS1, NME4, PCDH9, PIK3R3, PRUNE2, QPRT, RGS2, RHOB, RPS11, SNAP25, SULF1, SYT1, TLE1, TNS1, TSC22D3

Decreased expression (95):
- FJX1 (four-jointed box kinase 1)
- PHLDA2 (pleckstrin homology like domain family A member 2)
- CCND1 (cyclin D1)
- EGR3 (early growth response 3)
- CCL20 (C-C motif chemokine ligand 20)
- ALDH1A3 (aldehyde dehydrogenase 1 family member A3)
- TRIB2 (tribbles pseudokinase 2)
- ARHGEF2 (Rho/Rac guanine nucleotide exchange factor 2)
- GDF15 (growth differentiation factor 15)
- LIF (LIF interleukin 6 family cytokine)
- SOX9 (SRY-box transcription factor 9)
- CD74 (CD74 molecule)
- SPAG4 (sperm associated antigen 4)
- GSAP (gamma-secretase activating protein)
- IGHD (immunoglobulin heavy constant delta)
- MME (membrane metalloendopeptidase)
- PLAUR (plasminogen activator, urokinase receptor)
- MMP9 (matrix metallopeptidase 9)
- CD9 (CD9 molecule)
- ANXA3 (annexin A3)
- HBB (hemoglobin subunit beta)
- TMEM158 (transmembrane protein 158)
- ASAP2 (ArfGAP with SH3 domain, ankyrin repeat and PH domain 2)
- FXYD5 (FXYD domain containing ion transport regulator 5)
- CST1 (cystatin SN)
- ADM (adrenomedullin)
- ETV1 (ETS variant transcription factor 1)
- IGFBP2 (insulin like growth factor binding protein 2)
- HMGA1 (high mobility group AT-hook 1)
- MAFF (MAF bZIP transcription factor F)
- PLAT (plasminogen activator, tissue type)
- SDC4 (syndecan 4)
- SFRP1 (secreted frizzled related protein 1)
- EGR1 (early growth response 1)
- G0S2 (G0/G1 switch 2)
- HK2 (hexokinase 2)
- SLC38A1 (solute carrier family 38 member 1)
- EPHA2 (EPH receptor A2)
- RGCC (regulator of cell cycle)
- LOXL2 (lysyl oxidase like 2)
- F2RL1 (F2R like trypsin receptor 1)
- IGFBP4 (insulin like growth factor binding protein 4)
- HES1 (hes family bHLH transcription factor 1)
- MYC (MYC proto-oncogene, bHLH transcription factor)
- PDGFA (platelet derived growth factor subunit A)
- ETV5 (ETS variant transcription factor 5)
- EMP1 (epithelial membrane protein 1)
- STC1 (stanniocalcin 1)
- ANPEP (alanyl aminopeptidase, membrane)
- DUSP6 (dual specificity phosphatase 6)
- CXCL8 (C-X-C motif chemokine ligand 8)
- ALB (albumin)
- LAMB3 (laminin subunit beta 3)
- FOSL1 (FOS like 1, AP-1 transcription factor subunit)
- ZFP36L1 (ZFP36 like 1 zinc finger CCCH-type)
- DUSP4 (dual specificity phosphatase 4)
- ITGA6 (integrin subunit alpha 6)
- SLCO4A1 (solute carrier organic anion transporter family member 4A1)
- IER2 (immediate early response 2)
- STEAP1 (STEAP family member 1)
- PLAU (plasminogen activator, urokinase)
- TRIM2 (tripartite motif containing 2)
- NETO2 (neuropilin and tolloid like 2)
- VEGFA (vascular endothelial growth factor A)
- SPRED2 (sprouty related EVH1 domain containing 2)
- ADORA2B (adenosine A2b receptor)
- CARD10 (caspase recruitment domain family member 10)
- SH2B3 (SH2B adaptor protein 3)
- CHN1 (chimerin 1)
- DUSP5 (dual specificity phosphatase 5)
- CYP4B1 (cytochrome P450 family 4 subfamily B member 1)
- TM4SF1 (transmembrane 4 L six family member 1)
- TGFA (transforming growth factor alpha)
- GABRP (gamma-aminobutyric acid type A receptor subunit pi)
- NT5E (5'-nucleotidase ecto)
- KRT15 (keratin 15)
- HMGA2 (high mobility group AT-hook 2)
- SPRY1 (sprouty RTK signaling antagonist 1)
- SPRY4 (sprouty RTK signaling antagonist 4)
- AREG (amphiregulin)
- SINHCAF (SIN3-HDAC complex associated factor)
- TGFBR2 (transforming growth factor beta receptor 2)
- ZFP36 (ZFP36 zinc finger CCCH-type)
- KRT13 (keratin 13)
- HBEGF (heparin binding EGF like growth factor)
- SPP1 (secreted phosphoprotein 1)
- CDCP1 (CUB domain containing protein 1)
- IER3 (immediate early response 3)
- SPRY2 (sprouty RTK signaling antagonist 2)
- PHLDA1 (pleckstrin homology like domain family A member 1)
- CHI3L1 (chitinase 3 like 1)
- CSNK1E (casein kinase 1 epsilon)
- IGF2BP3 (insulin like growth factor 2 mRNA binding protein 3)
- TFF1 (trefoil factor 1)
- EGR2 (early growth response 2)
